# Genes Down-Regulated In Pizotifen Treated STHdhQ111 Vs Control GSE129143

Organism: Homo sapiens
Source: Enrichr library HDSigDB Human 2021
Set type: gene signatures collected for Huntington's disease research
Resource: https://www.hdinhd.org/

Genes (913):
A4GALT, AAK1, ABCA2, ABCA9, ABCD1, ABHD14B, ABL1, ABLIM1, ACAA2, ACACB, ACAD10, ACAD11, ACADM, ACADS, ACADSB, ACADVL, ACVR1B, ADAM15, ADAM19, ADAMTS7, ADCY9, ADD1, ADNP, AFAP1, AFAP1L2,
AGBL5, AGO1, AGO2, AGRN, AGTR2, AHDC1, AK3, AKAP13, ALDH2, ALDH3B1, ALDH3B2, ALMS1, AMER1, AMIGO1, AMOTL1, ANGPT1, ANK3, ANKRD35, ANKRD44, ANKRD52, ANO6, ANPEP, ANTXR1, AOC3, AP2A2,
AP2B1, AP3M2, APBB1, APC2, APCDD1, ARHGAP10, ARHGAP18, ARHGAP19, ARHGAP28, ARHGAP29, ARHGAP31, ARHGAP35, ARHGEF11, ARHGEF12, ARHGEF17, ARHGEF19, ARHGEF39, ARHGEF40, ARHGEF9, ARID1A, ARMCX2, ARNT, ARPIN, ARRB1, ARRDC4,
ASAH2, ASAP3, ASPM, ATF7IP, ATG14, ATG2A, ATOH8, ATP1B2, ATP2B4, ATP7A, ATP8B2, ATRNL1, ATXN1L, BACE1, BACH1, BAHCC1, BAIAP2, BBS1, BBS12, BBS2, BBS9, BBX, BCAS3, BCAT2, BCKDHA,
BCKDK, BCL2L11, BCL2L13, BCL9, BCL9L, BCORL1, BCR, BICRA, BMF, BNC2, BPHL, BRD7, BRME1, BTBD2, C1QTNF1, C1QTNF12, C1R, C2CD3, CA13, CACNA1A, CACNA1G, CALCOCO1, CALM2, CALM3, CALML4,
CAMK1D, CAND2, CAPN1, CAPN2, CAPN5, CASKIN1, CASP12, CASP2, CASTOR1, CBFA2T2, CBLB, CBX2, CBX5, CBX6, CC2D1A, CCAR2, CCDC74A, CCDC74B, CCDC90B, CCL27, CCNJ, CD1D, CDC42EP1, CDH17, CDK19,
CDKL3, CDKL5, CDKN1B, CDON, CELF5, CENPP, CEP104, CEP131, CEP68, CEP89, CEP97, CFAP300, CFH, CFLAR, CHD3, CHD8, CHD9, CHRD, CHST12, CIB2, CIRBP, CKAP5, CLDN34, CLMP, CNOT1,
COA5, COG4, COIL, COL11A1, COL1A2, COL3A1, COL6A1, COL6A2, COLEC12, COQ8A, COQ9, CPT1A, CPT2, CREB3L1, CREB3L2, CRKL, CROCC, CRTC1, CRY2, CRYBG1, CSAD, CSGALNACT1, CSRNP2, CSRP1, CSRP2,
CTC1, CTDSP1, CTDSP2, CTDSPL, CTIF, CTNNAL1, CTNNBIP1, CTNND1, CTXN1, CUX1, CXXC5, CYFIP1, CYP26B1, CYP39A1, CYREN, DAB2, DAB2IP, DBN1, DCAF5, DCAF8, DCLK1, DDAH2, DDR1, DDX6, DENND2A,
DENND4C, DENND5A, DENND5B, DIP2A, DIP2B, DIPK1A, DIXDC1, DLG4, DLG5, DNM1, DNMBP, DOCK1, DOCK6, DOCK7, DOK4, DPT, DPY19L3, DSTYK, DYNC2H1, DYNC2LI1, DYNLT1, DYRK1B, EBF1, ECH1, EGFR,
EHD2, EHMT2, EIF4B, EIF4EBP2, EMP3, ENPEP, ENPP2, EPB41L1, EPHB3, EPHB4, EPN3, EPS15L1, EVC, EVI5L, EXOC2, EXOC3, FAAP100, FAM120C, FAM168A, FAM20B, FAM219B, FAM53B, FAN1, FBXL20, FBXO10,
FBXO2, FBXO31, FBXO32, FECH, FGD1, FHOD1, FIGNL2, FLII, FLOT1, FMNL2, FMNL3, FNBP1, FOXC1, FOXK1, FOXO1, FURIN, FYCO1, FZD2, GAB1, GAL3ST1, GAMT, GANC, GAS1, GATD1, GDI1,
GDPD5, GIPC3, GLI2, GLI3, GLOD4, GLT8D2, GLUD1, GLUD2, GNG7, GNPAT, GOSR1, GPR161, GPRC5C, GPSM1, GPSM2, GREB1L, GSN, GSTM1, GSTM2, GSTM5, GTF2I, GTF3C4, GTF3C5, GTPBP1, HACD4,
HADHA, HADHB, HCFC1, HDAC11, HECTD3, HECTD4, HEG1, HERC2, HIP1, HIPK2, HIVEP1, HMBOX1, HMGXB4, HOPX, HSCB, HSPA12A, HSPG2, HTT, HVCN1, ICA1L, IFFO1, IFITM1, IFITM2, IFITM3, IFT122,
IFT140, IGF2BP1, INPPL1, IPO9, IQCE, IQSEC2, IRF2, IRS1, ITPKB, IVD, JADE2, JAK2, JARID2, JMJD7, KALRN, KANK2, KANK3, KAT6A, KAT6B, KCTD12, KCTD17, KCTD20, KDM2A, KDM2B, KDM3B,
KDM5B, KDM5C, KDM5D, KDM6B, KDM7A, KHNYN, KIAA0586, KIAA1549, KIAA1958, KIF13B, KIF14, KIF16B, KIF1B, KIZ, KLC4, KLF3, KLF7, KLHDC10, KLHL11, KLHL20, KLHL5, KMT2C, KNSTRN, KREMEN1, L3MBTL3,
LANCL2, LDB1, LFNG, LGR4, LHX9, LIMA1, LIMCH1, LIX1L, LLGL1, LMNB1, LMTK1, LONP2, LOXL3, LPAR1, LPAR4, LRCH1, LRP1, LRP4, LRP6, LRRC17, LRRC75A, LRRCC1, LRRK1, LRRK2, LRSAM1,
LTBP4, LURAP1, LYNX1, LYNX1-SLURP2, MACROH2A2, MAML2, MAML3, MAN2A2, MAP1A, MAP3K12, MAP3K3, MAPK3, MAPK8IP1, MAPKBP1, MAPRE3, MARCHF3, MARCKS, MARF1, MARK2, MAST3, MATN2, MBNL3, MBTPS1, MCCC2, MCM9,
MDC1, MEAK7, MECOM, MECP2, MED25, MEGF8, MEIS1, MEX3A, MGAT3, MGST2, MGST3, MID1, MIDEAS, MINDY4, MINK1, MLLT3, MLXIP, MMP15, MPDZ, MRNIP, MSI2, MSL1, MT1X, MT2A, MTCL2,
MTTP, MTURN, MXD1, MYL6B, MYLIP, MYNN, MYO18A, MYRF, MZF1, N4BP1, NACC2, NADK2, NAPRT, NAV1, NCAPD2, NCBP3, NCKAP5, NCOA1, NCOA3, NCOR1, NCOR2, NDE1, NDRG3, NDST1, NDUFS1,
NEDD4, NEK4, NEK6, NEK9, NFIA, NFIC, NFIX, NFS1, NGLY1, NHSL2, NIPSNAP2, NISCH, NME4, NNT, NOTCH1, NOTCH2, NPHP1, NRP1, NRP2, NSD1, NSD2, NUDT4, NUMA1, NYNRIN, OLFML3,
OPLAH, OSBPL5, OSR2, OXSM, PAK1, PALD1, PALLD, PALM, PARVA, PAX9, PBX1, PBX2, PBX3, PCBP4, PCDHGC3, PCGF2, PCIF1, PCM1, PCNX1, PDE4A, PDE6D, PDK2, PDP1, PDPR, PEG10,
PEX11B, PFKM, PGGT1B, PHC3, PHF19, PHF21A, PHLPP1, PHTF1, PIAS3, PIK3C2B, PIK3C3, PIK3IP1, PIK3R2, PINK1, PIP5K1C, PLCB1, PLCB3, PLCD1, PLEC, PLEKHA2, PLEKHG1, PLEKHG4, PLEKHG5, PLEKHM3, PLSCR3,
PLSCR4, PLXNA3, PLXNB1, PLXNB2, PNKD, POC1B, POFUT3, POLR2A, POLR3GL, POMT1, POU2F1, POU6F1, PPIP5K1, PPL, PPM1D, PPP1R13B, PPP1R9B, PPP2R5A, PPP2R5D, PPP6R2, PPP6R3, PPTC7, PRDX2, PRELP, PRKACB,
PRKRA, PRR12, PRR14L, PRRC2B, PRRX1, PRRX2, PSKH1, PTAR1, PTCD1, PTCH1, PTGFR, PTGFRN, PTPN14, PTPRJ, PTPRS, PXN, R3HDM2, RAB11FIP2, RAB11FIP4, RAB13, RAB32, RAB3D, RAB3IL1, RAB5B, RAD54L2,
RADIL, RALGDS, RANBP10, RAP1GAP, RAP2B, RARA, RASSF3, RBFOX2, RBL2, RBMS2, RBMS3, RDM1, RFX5, RGMA, RGS12, RHOU, RIC1, RIN3, RND3, RNF122, RNF123, RNF135, RNF144B, RNF216, RNFT2,
RPAP1, RSF1, RSPH1, RSPO3, RTL5, RUBCN, RXRA, S100A1, S100A10, S100PBP, SALL2, SAMD14, SBF1, SBK1, SCAPER, SCUBE3, SDC3, SDHA, SEC14L1, SELENOO, SELENOP, SEMA3F, SENP1, SENP7, SEPHS1,
SEPTIN6, SEPTIN9, SERHL, SERHL2, SERTAD4, SESN1, SESN3, SETD1B, SETD7, SFXN3, SGSM2, SH3BP5, SH3D19, SH3KBP1, SH3PXD2A, SH3PXD2B, SHC1, SHROOM3, SIDT2, SIK2, SIK3, SIPA1L1, SIX4, SLC12A5, SLC1A2,
SLC25A12, SLC44A2, SMAD3, SMAD5, SMARCA2, SMARCA4, SMARCC1, SMARCC2, SMARCD1, SMARCD2, SMG6, SMO, SMYD4, SNED1, SNTB2, SNX27, SOCS3, SORBS3, SOS2, SOX4, SPACDR, SPAG5, SPIN1, SPON2, SPTAN1,
SRGAP2, SRPX2, SSBP2, SSBP3, SSC5D, SSH1, SSPN, ST3GAL2, ST3GAL3, ST8SIA2, STAT5A, STAT5B, STK3, STON1, STON1-GTF2A1L, SUFU, SYBU, SYMPK, SYNE3, SYNGAP1, SYNRG, SYTL1, TAF6, TAOK2, TBC1D14,
TBC1D16, TBC1D32, TBC1D9B, TBL1XR1, TCAF1, TCEA3, TCEANC, TCF12, TCF3, TCF7L1, TCTN2, TEAD2, TEAD3, TEF, TENT5A, TENT5B, TEP1, TET1, TET3, TFAP2A, TFCP2, TFDP2, TGFBI, TGFBR3, THAP2,
THBS3, THRA, THSD7A, TIAM2, TIMP2, TLE3, TLE5, TLE6, TLN1, TLR2, TMEM131L, TMEM164, TMEM44, TMEM63A, TMEM80, TMEM8B, TMEM94, TMPO, TNKS, TNRC18, TNRC6B, TNRC6C, TNS1, TNS3, TP53BP1,
TP53BP2, TPM2, TRAP1, TRIB1, TRIO, TRMT2B, TRPS1, TSC2, TSC22D1, TSHZ1, TSPAN5, TTC3, TTC38, TTC8, TTF2, TTYH2, TTYH3, TUBGCP2, TULP3, TUT4, TXNIP, UBE2H, UBE3B, UBR1, UBR5,
UBTD2, ULK1, UNC119, UNC119B, UQCC3, USF3, USP11, USP21, USP22, USP25, USP40, VCAM1, VCAN, VDR, VEGFD, VILL, VMAC, VPS13C, VPS13D, VPS37C, VPS39, VPS72, VPS9D1, VSIG10, VWA8,
WASF1, WASF2, WDFY2, WDR19, WDR31, WDTC1, WIPF2, WNK1, WNK4, WRN, YPEL1, ZBTB12, ZBTB14, ZBTB22, ZBTB4, ZC3H4, ZC3H7B, ZC3HAV1L, ZCCHC24, ZDHHC2, ZER1, ZFAND1, ZFHX2, ZFP41, ZFP90,
ZFPM2, ZFTA, ZHX1, ZHX3, ZMYM3, ZMYM4, ZNF217, ZNF3, ZNF316, ZNF32, ZNF324, ZNF324B, ZNF358, ZNF362, ZNF395, ZNF414, ZNF436, ZNF449, ZNF462, ZNF48, ZNF512B, ZNF516, ZNF521, ZNF524, ZNF526,
ZNF580, ZNF606, ZNF608, ZNF609, ZNF618, ZNF629, ZNF652, ZNF664, ZNF687, ZNF710, ZNF76, ZNF827, ZZEF1

Study: GSE129143
